Gene list: alpha-estradiol-2670
Species: Homo sapiens
Database: Harmonizome dataset CMAP Signatures of Differentially Expressed Genes for Small Molecules
Set type: small molecule perturbation
Association: gene-small molecule associations by differential expression of gene following small molecule perturbation
Measurement: gene expression by microarray

Increased expression (100):
PTGDS, RFPL3S, EDNRB, BTF3P11, CDC14A, IGHD, MAOA, OBSCN, NR2E3, RBP4, TRAPPC9, PPARA, KLHL25, NOTCH4, ASPH, KLF6, GLRA1, TRIP11, SLC17A4, GTPBP10, LRRC3, ENPEP, FOXO4, AZGP1, RAP2B,
AFF4, LAD1, KCNE2, NDN, UGT2B15, CALD1, SYT13, CEP152, OPRPN, PRDM14, DAG1, TCL6, KCNH1, GSPT1, ADAM8, PTCH2, SPRR2B, ARHGEF10, RERE, NCAM1, SEZ6L, DMP1, NR4A2, SEMA6B, ABHD2,
CEACAM1, MYH4, TRIM25, CPA4, ICAM5, PTGIR, TLR5, EDN3, ENTREP2, XCL1, AQP9, SLC6A9, PSG4, MAB21L4, PLVAP, FDXR, HOXD10, DCAF15, SPACA9, MDM2, RGS12, DDR1, DTNB, STAG3L4, MFAP5,
PRSS8, IFNA10, SLC11A1, CD248, RHBG, SCRT1, RPGRIP1L, NR0B1, SCAND2P, EXT1, SLC9A2, JRK, RUNX1, BTBD7, GOLGA8A, CCL13, ATP1A3, MUC6, MOXD1, PLCE1, TANC2, SIT1, GNAO1, GFOD3P, OTOR

Decreased expression (99):
MAP3K8 HOXA5 ZNF76 SLC2A6 S1PR4 CLIP2 PECR SERINC5 TMEM53 JADE3 GNG4 MEGF8 PIPOX USP5 SCAP ZNF219 H1-4 NFKBIL1 ZNF155 TMC5 CDK20 RAB13 STBD1 TOM1 FAAP24
MYL5 POLM PLPPR3 MAPK12 SPAG4 TUFT1 RIN2 GALE KLF3 NSMF SETD1A MXD3 ARHGEF38 TNFRSF8 GPR3 TSC22D4 CAPN1 RNF122 CEP97 SLC10A3 RIN1 ADGB CHMP7 OLR1 ARG1
MBD5 CHRNA5 ANKFY1 RAB3A EYA3 TAGLN PCBP4 KRT81 RHBDF2 MFSD11 ZNHIT2 GALT KLF2 HRH2 KPTN RPL23AP7 SLC16A4 KCNMB3 YY2 LIN7B STAT5A WT1-AS SPRYD7 MAGEF1 SLC12A8
NPFFR1 GNG7 DNAL4 RGL1 RTL10 RRAS SHPK PIP5K1C NKX3-2 RAC3 GATA6 MAP1S MLPH ZNF768 AEN CTSD SLC12A9 GSDMD TAS2R10 POMZP3 PLAT ZNF552 TRPV1 SLC26A6
